Organism: Homo sapiens
Source: Enrichr library LINCS L1000 Chem Pert
Set type: genes differentially expressed after treatment with a drug or compound
Resource: https://clue.io/

Up-regulated or higher (51):
CDV3, BSPRY, ITFG1, AGRN, CD81, TRIB3, LYRM1, RB1, APEH, INVS, DTL, APBA1, AURKA, CGGBP1, IFI44L, SYNGR3, CLEC16A, HSP90B1, KIF5C, PHGDH, ANKRD12, IGHM, AMZ2, EP300, TMEM267,
ALDOB, CLN3, ITGB3, ZNF586, PTK2B, CORO1A, EML3, CANT1, HNRNPH2, CNOT8, TRPM3, COMT, MELK, ABCA1, NREP, ERAP1, RARB, ERGIC3, IL27RA, POLD4, AQP9, HSPH1, DICER1, DNTTIP2, STX1A,
CNOT3

Down-regulated or lower (22):
COPS8, L1TD1, CEP72, CARD10, COPS7B, CDC14B, AGPAT1, BEX4, SATB1, CALU, HLA-DRA, APMAP, LINC01565, HFE, GOLPH3, PNLIPRP2, TCF7, IMPDH1, ADAMTS7, SLC2A6, TMEM230, MFSD1

Set: CPC014 HCC515 6H-15-delta prostaglandin j2-10.0
